# VPS26C

Organism: Homo sapiens
Source: Harmonizome dataset LINCS L1000 CMAP CRISPR Knockout Consensus Signatures
Set type: gene perturbation
Association: gene-gene associations by differential expression of gene A following perturbation of gene B
Measurement: gene expression by L1000 assay

VPS26 endosomal protein sorting factor C (NCBI Entrez Gene Database, 10311)

Increased expression (249):
HS2ST1, MAP7, FBXO11, CETN2, CPA3, AKAP7, CCNA2, KRT13, SLC15A2, KIF20A, TMEM158, PRAME, NR2F1, HOPX, DCK, CSRP3, MSMB, MAGEA3, CYFIP1, METRN, MMP12, SLC5A6, HBB, MAP3K5, SIRT3,
CHKB, GET1, MAD2L1, MSX1, COG7, MYB, AQP4, RPS5, PDE4D, DLGAP5, CTSB, SAXO6, NUSAP1, CD69, SFTPA2, PRSS21, DUSP2, SLC22A4, SKIC8, GDI2, CSTA, CAMK2N1, HMGB3, PRKCA, NPR3,
PRKD3, ANXA6, RANBP1, RHOA, BCL11A, DRC9, FGFR3, JPT2, CUL4B, SFTPD, LTA4H, POLE2, PLCB1, NTS, CSGALNACT1, RBBP4, PRMT1, RGS1, BIRC5, FERMT1, ADCY3, TYMS, NBL1, MSLN, PTTG1,
ARPC5, LGALS13, VBP1, HAUS4, RACGAP1, HPGD, SCGB1A1, TUBB2A, PDE4B, RNF14, PRKAG1, CD2, TGM2, SRSF1, ATXN1, KRT19, MS4A3, PCNA, ACP6, FOCAD, GPM6A, SLC27A2, SORD, NUP37, AHI1,
SPARC, GZMK, SET, CXCL13, PBX1, COMMD10, TBL1X, DNAJC9, PAICS, NUDT21, CAPRIN1, COQ2, SMC2, DONSON, CDC42EP4, NPY, ALDH1A2, SRP72, ID1, CST7, SPON1, MMP1, PCYOX1L, APOBEC3B, LRBA,
TCN1, TAF9B, NME4, TTC3, TDP1, WNT5A, SIAH2, TMEM38B, MAPK1, TSPAN6, MARCKS, ALDH5A1, LTBP1, TMEM14A, SLC14A1, MBOAT7, THYN1, PTCH1, EIF1AY, RPA2, OLR1, NT5DC2, SRD5A1, ITGB3BP, MRTFB,
UBE2S, GLUL, ASF1A, COL4A6, GINS2, MNS1, RGCC, KCNN4, ITGAE, HDHD5, DIO2, SDHAF3, ASXL2, CRYZL1, PRC1, ELAVL1, EXTL2, PLPP3, PSMD10, SPA17, THAP12, UNC119B, NEK2, EAF2, DIRAS3,
GNPTAB, MARCKSL1, SFTPB, SUB1, GPHN, UNC13B, PRKCQ, TIA1, KRCC1, SLC2A5, SLC1A3, RFC2, TMEM230, CALML4, PPID, RNGTT, SCAMP1, IL27RA, GLO1, GYPC, ACP3, RARRES1, HOXB13, CEP55, LIG1,
GALNT12, CD83, ENO2, NIPSNAP2, ATP8A1, EXOC5, PRF1, NUCKS1, SNRPB, DUSP1, TMEM168, ZNF189, PRKCB, GUCY2C, HPF1, PGD, FBXW2, PSIP1, ENO1, SFTPC, SEPTIN11, GJA1, MAGEB2, SLC16A1, TFEC,
TMX1, CD48, BCL2A1, ABHD10, ECI2, SPINT2, UBE2M, CPOX, WSB2, MYCL, MCM6, TRIP13, RPL35, ANXA3, TOP2A, GREB1, BASP1, DDHD2, AMACR, CRIPT, AKR7A2, SERBP1, NCAPD3, AMD1

Decreased expression (249):
ASS1, SSBP2, CXCL14, CRYAB, G0S2, PLAAT3, CFB, SCGB2A2, HMGCS1, CHAC1, ARHGAP29, AZGP1, MX1, MT1E, SCGB1D2, SGCE, ZNF91, PEG10, SPINK1, CFH, HSPA1A, DCLK1, KRT23, AMOTL2, CLU,
IFI27, RTN2, MGLL, TUBB2B, IFIT1, ABCA8, MT1X, TWIST1, CDKN1A, NEAT1, MT1G, LCN2, NPY1R, RNASE1, NUDT9, HSPA6, SCUBE2, MIR22HG, XIC, ATF3, ISG15, ITIH5, HSD17B2, PDZK1IP1, CLIC5,
AKR1B10, BMP2, ENPP1, COL14A1, MAFB, FAM110B, PPP1R1A, ALB, ANK2, MVP, SCGB2A1, IFI6, CXCL12, CLEC3B, THBS2, SERPINA5, PLK2, AHNAK2, BRD4, CP, HMOX1, FABP4, ADH1B, RGS5, UPP1,
RFTN1, MT1H, GPRC5B, RGS16, PLEKHM1, HSPB8, FLRT3, PDGFD, HSPB1, LGALS4, ZIC1, DCN, PDGFRL, GADD45A, EPHX1, ANGPTL2, RAP1GAP2, ADGRG2, CRABP1, JUND, ZFPM2, SH3BGRL3, TM4SF1, IFIT3, SUPV3L1,
MT1F, TBC1D9, H2AC6, CRP, ANKRD11, LGALS3BP, ECM1, THBS4, MBL2, MINK1, BEX4, CSRP2, RND3, OLFML2A, MT1HL1, EPB41L3, EEF1A2, MFAP5, STC2, PLXNB2, TGFBR3, MCAM, KDM5A, PTP4A3, SQSTM1,
VPS4B, SST, GATM, GPX3, FGB, EFHD1, TSC22D2, RRS1, MAFG, PYCARD, RGL1, SERPINB8, GAREM1, CA2, DNAJA3, SLC38A1, LRRFIP1, RRAGD, CD36, ADAMTS5, IGFBP5, POLR2D, TFPI2, ACKR3, ADIPOQ,
SMAD3, WARS1, TUBA4A, SLC20A1, RPS27L, SERPING1, FRZB, GBA1LP, ADIRF, EHHADH, FIS1, CTSD, LY6E, CYB5A, IL6, UCP2, IL32, PPP1R3C, PLIN2, ENAH, RABAC1, FBXW12, MX2, ITM2B, WASL,
C14orf132, ASPN, ADRA2A, GTPBP2, CLTB, AGTR1, QPRT, SLC29A1, THBS1, PRKCI, CTSA, MDK, PPDPF, SNAI2, CEBPB, ACTN4, IGF1R, TGFBI, CDV3, ALDOB, KLK5, TM4SF4, RHBDF1, PRR13, RELN,
SDCBP, GARS1, SLC2A6, WDR7, TRIM22, GAL, DDX21, GPC3, CYP1B1, EPHA2, ADGRF5, ELF4, RABGGTB, CFI, ELK3, PELI1, KLF2, PLEKHA5, PBX3, PLIN1, AKR1C1, PLA2G2A, TCIRG1, FGL1, STAB1,
C3, MT2A, THBD, NPTX2, IFIT2, TPD52, TMBIM1, ZNF423, ARMCX1, PPL, AOX1, IFI44L, HTRA1, RET, SLC12A2, PPP2R3A, KRAS, GPRC5A, NARS1, SCG5, WSB1, TBCB, DOCK9, SKIC2

Link: https://ncbi.nlm.nih.gov/gene/10311
